Gene list: levonorgestrel-3606
Species: Homo sapiens
Database: Enrichr library Old CMAP
Set type: genes differentially expressed after treatment with a drug or compound
Resource: http://www.broadinstitute.org/cmap/

Up-regulated or higher (100):
- NPR1 (natriuretic peptide receptor 1)
- MARK4 (microtubule affinity regulating kinase 4)
- PDPN (podoplanin)
- MUC5B (mucin 5B, oligomeric mucus/gel-forming)
- GSDME (gasdermin E)
- DNAJC16 (DnaJ heat shock protein family (Hsp40) member C16)
- TGFA (transforming growth factor alpha)
- CTRB2 (chymotrypsinogen B2)
- COL4A3 (collagen type IV alpha 3 chain)
- PCDH1 (protocadherin 1)
- CHRNE (cholinergic receptor nicotinic epsilon subunit)
- ARTN (artemin)
- TMLHE (trimethyllysine hydroxylase, epsilon)
- HYAL3 (hyaluronidase 3)
- LOC100287008
- TIMP3 (TIMP metallopeptidase inhibitor 3)
- INHBE (inhibin subunit beta E)
- GGT1 (gamma-glutamyltransferase 1)
- PLCL2 (phospholipase C like 2)
- COL11A1 (collagen type XI alpha 1 chain)
- MYO15B (myosin XVB)
- GP1BB (glycoprotein Ib platelet subunit beta)
- ANK1 (ankyrin 1)
- TREM2 (triggering receptor expressed on myeloid cells 2)
- SEMA3B (semaphorin 3B)
- MST1 (macrophage stimulating 1)
- ADGRL3 (adhesion G protein-coupled receptor L3)
- EFNB3 (ephrin B3)
- COL1A1 (collagen type I alpha 1 chain)
- ADAP1 (ArfGAP with dual PH domains 1)
- C11orf16 (chromosome 11 open reading frame 16)
- ELOVL2 (ELOVL fatty acid elongase 2)
- POU3F4 (POU class 3 homeobox 4)
- DNASE2B (deoxyribonuclease 2 beta)
- BCL2L10 (BCL2 like 10)
- EPHB2 (EPH receptor B2)
- LRTM1 (leucine rich repeat transmembrane protein 1)
- SLC17A9 (solute carrier family 17 member 9)
- DGAT1 (diacylglycerol O-acyltransferase 1)
- LILRA6 (leukocyte immunoglobulin like receptor A6)
- MAN1C1 (mannosidase alpha class 1C member 1)
- IGKV1D-13 (immunoglobulin kappa variable 1D-13)
- EDN1 (endothelin 1)
- NR4A1 (nuclear receptor subfamily 4 group A member 1)
- TTPA (alpha tocopherol transfer protein)
- RPS4Y1 (ribosomal protein S4 Y-linked 1)
- PEG10 (paternally expressed 10)
- PYGO1 (pygopus family PHD finger 1)
- ZNF384 (zinc finger protein 384)
- SOX10 (SRY-box transcription factor 10)
- KIF5A (kinesin family member 5A)
- TRANK1 (tetratricopeptide repeat and ankyrin repeat containing 1)
- CTSO (cathepsin O)
- NR6A1 (nuclear receptor subfamily 6 group A member 1)
- ECE1 (endothelin converting enzyme 1)
- CHRNA2 (cholinergic receptor nicotinic alpha 2 subunit)
- GAST (gastrin)
- SPDEF (SAM pointed domain containing ETS transcription factor)
- MON2 (MON2 regulator of endosome-to-Golgi trafficking)
- MAGEA6 (MAGE family member A6)
- NF1 (neurofibromin 1)
- TEF (TEF transcription factor, PAR bZIP family member)
- COL6A2 (collagen type VI alpha 2 chain)
- DLC1 (DLC1 Rho GTPase activating protein)
- RASIP1 (Ras interacting protein 1)
- EXOSC1 (exosome component 1)
- LOC100289563
- NPY6RP (neuropeptide Y receptor Y6, pseudogene)
- CDKL5 (cyclin dependent kinase like 5)
- RDH16 (retinol dehydrogenase 16)
- GEM (GTP binding protein overexpressed in skeletal muscle)
- PRAMEF10 (PRAME family member 10)
- GP6 (glycoprotein VI platelet)
- ARC (activity regulated cytoskeleton associated protein)
- ACADS (acyl-CoA dehydrogenase short chain)
- PDE4C (phosphodiesterase 4C)
- ZFP64 (ZFP64 zinc finger protein)
- COL19A1 (collagen type XIX alpha 1 chain)
- PURA (purine rich element binding protein A)
- GP5 (glycoprotein V platelet)
- RHEB (Ras homolog, mTORC1 binding)
- WNT16 (Wnt family member 16)
- LOC157562
- PKD1L1-AS1 (PKD1L1 antisense RNA 1)
- PDCD6 (programmed cell death 6)
- SRRT (serrate, RNA effector molecule)
- SHISAL1 (shisa like 1)
- BRF1 (BRF1 general transcription factor IIIB subunit)
- ERG28 (ergosterol biosynthesis 28 homolog)
- RHAG (Rh associated glycoprotein)
- RAD52 (RAD52 DNA repair protein)
- GLYAT (glycine-N-acyltransferase)
- LAMA2 (laminin subunit alpha 2)
- COL21A1 (collagen type XXI alpha 1 chain)
- NBL1 (NBL1, DAN family BMP antagonist)
- RPGRIP1 (RPGR interacting protein 1)
- CD1A (CD1a molecule)
- MAFF (MAF bZIP transcription factor F)
- WDR62 (WD repeat domain 62)
- TFEB (transcription factor EB)

Down-regulated or lower (100):
- LOXL3 (lysyl oxidase like 3)
- HDAC7 (histone deacetylase 7)
- EIF2S3 (eukaryotic translation initiation factor 2 subunit gamma)
- ATAD5 (ATPase family AAA domain containing 5)
- HOXC13 (homeobox C13)
- MAP3K1 (mitogen-activated protein kinase kinase kinase 1)
- FBXW12 (F-box and WD repeat domain containing 12)
- SMG1 (SMG1 nonsense mediated mRNA decay associated PI3K related kinase)
- OR7E156P (olfactory receptor family 7 subfamily E member 156 pseudogene)
- EPB41L5 (erythrocyte membrane protein band 4.1 like 5)
- PHEX (phosphate regulating endopeptidase X-linked)
- TRIP10 (thyroid hormone receptor interactor 10)
- DCAF13 (DDB1 and CUL4 associated factor 13)
- CBL (Cbl proto-oncogene)
- RPH3A (rabphilin 3A)
- GRAMD2B (GRAM domain containing 2B)
- WDR91 (WD repeat domain 91)
- DKFZP547G183
- H1-3 (H1.3 linker histone, cluster member)
- ZNF770 (zinc finger protein 770)
- PLEKHA2 (pleckstrin homology domain containing A2)
- PIGL (phosphatidylinositol glycan anchor biosynthesis class L)
- N4BP3 (NEDD4 binding protein 3)
- S100A9 (S100 calcium binding protein A9)
- CACNA1H (calcium voltage-gated channel subunit alpha1 H)
- OPA3 (outer mitochondrial membrane lipid metabolism regulator OPA3)
- ABHD17B (abhydrolase domain containing 17B, depalmitoylase)
- SYTL2 (synaptotagmin like 2)
- NEAT1 (nuclear paraspeckle assembly transcript 1)
- CWF19L1 (CWF19 like cell cycle control factor 1)
- TOPORS (TOP1 binding arginine/serine rich protein, E3 ubiquitin ligase)
- MTCP1 (mature T cell proliferation 1)
- MTA2 (metastasis associated 1 family member 2)
- OR2B6 (olfactory receptor family 2 subfamily B member 6)
- STK16 (serine/threonine kinase 16)
- ZNF350 (zinc finger protein 350)
- ONECUT2 (one cut homeobox 2)
- CARF (calcium responsive transcription factor)
- TAF15 (TATA-box binding protein associated factor 15)
- RPL13P5 (ribosomal protein L13 pseudogene 5)
- MAP3K8 (mitogen-activated protein kinase kinase kinase 8)
- GTF2H2B (general transcription factor IIH subunit 2B (pseudogene))
- PLD3 (phospholipase D family member 3)
- MXD3 (MAX dimerization protein 3)
- DNAJA4 (DnaJ heat shock protein family (Hsp40) member A4)
- USP19 (ubiquitin specific peptidase 19)
- ZNF141 (zinc finger protein 141)
- OGFRL1 (opioid growth factor receptor like 1)
- SH3BGR (SH3 domain binding glutamate rich protein)
- DHX35 (DEAH-box helicase 35)
- LOC100286937
- SGCE (sarcoglycan epsilon)
- CNGB3 (cyclic nucleotide gated channel subunit beta 3)
- CYP26A1 (cytochrome P450 family 26 subfamily A member 1)
- PLD2 (phospholipase D2)
- TSPAN9 (tetraspanin 9)
- EPHA4 (EPH receptor A4)
- H2AC14 (H2A clustered histone 14)
- CALCOCO1 (calcium binding and coiled-coil domain 1)
- SLC9A2 (solute carrier family 9 member A2)
- YBX2 (Y-box binding protein 2)
- MACO1 (macoilin 1)
- KRT13 (keratin 13)
- STON1 (stonin 1)
- SCYL2 (SCY1 like pseudokinase 2)
- SLC5A5 (solute carrier family 5 member 5)
- KIFC1 (kinesin family member C1)
- LOC150759
- MDM4 (MDM4 regulator of p53)
- MAGI1 (membrane associated guanylate kinase, WW and PDZ domain containing 1)
- PAFAH1B2 (platelet activating factor acetylhydrolase 1b catalytic subunit 2)
- ANKRD36 (ankyrin repeat domain 36)
- GDAP1 (ganglioside induced differentiation associated protein 1)
- SLC12A8 (solute carrier family 12 member 8)
- GNG7 (G protein subunit gamma 7)
- CLUHP3 (CLUH pseudogene 3)
- CATSPERZ (catsper channel auxiliary subunit zeta)
- MBTD1 (mbt domain containing 1)
- NPIPB3 (nuclear pore complex interacting protein family member B3)
- HIRA (histone cell cycle regulator)
- C8orf44 (chromosome 8 putative open reading frame 44)
- GRTP1 (growth hormone regulated TBC protein 1)
- SALL2 (spalt like transcription factor 2)
- TLR2 (toll like receptor 2)
- CCZ1B (CCZ1B vacuolar protein trafficking and biogenesis associated)
- GNAZ (G protein subunit alpha z)
- GOLGA8B (golgin A8 family member B)
- YY2 (YY2 transcription factor)
- RAI2 (retinoic acid induced 2)
- TUBG2 (tubulin gamma 2)
- BBC3 (BCL2 binding component 3)
- GTF2I (general transcription factor IIi)
- LINC00115 (long independently transcribed non-coding RNA 115)
- GATC (glutamyl-tRNA amidotransferase subunit C)
- APLP1 (amyloid beta precursor like protein 1)
- F3 (coagulation factor III, tissue factor)
- MBNL3 (muscleblind like splicing regulator 3)
- CYP1A1 (cytochrome P450 family 1 subfamily A member 1)
- ARPIN (actin related protein 2/3 complex inhibitor)
- HMGB3P1 (high mobility group box 3 pseudogene 1)
